Silenced gene: DHCR24
Species: Homo sapiens
Database: CM4AI KOLF21J CRISPRi Gene Perturbation Atlas, Harmonizome

Up-regulated genes (177):
ABCA4 ABCB11 ACADL ADAM20 ADAM8 AGTR1 ANO3 ANXA13 APOL1 ARHGAP24 ARHGAP8 ARL13A ATP8A2 BDKRB1 BICDL1 BLZF1 BOLA2B BTLA C11orf96 C20orf204 CAMK1G CBLIF CCDC9B CD22 CDK14
CENPVL1 CFAP141 CFHR3 CHAT CHD9NB CHODL CIBAR2 CLEC18A CMKLR1 COL17A1 COXFA4L3 CREB3L3 CRX CRYBA1 CSF3R CYP2C8 CYTH4 DAW1 DEFB108B DIDO1 DIPK2B DNAJC22 DPYD DUOX1 EDN2
EOMES ETNPPL FAM9C FCER2 FDFT1 FGF10 G6PC2 G6PD GABRA1 GAS2L2 GAS7 GJB3 GMCL2 GNMT GOLGA8R GP1BB GPBAR1 GPR78 GPR87 GPX2 GRID1 GZMK H3C13 HBG1 HES2
HES7 HLA-DMB HLA-DOB HMGCLL1 IGF2 IL17REL INHBB IRF5 ITGAD JAK3 KCNA1 KCNA2 KCTD11 KHDC1L KIF17 KISS1 KLF4 KLHL2 KREMEN2 LCN12 LGR6 LINGO1 LRRC61 LY9 MEIG1
MFSD12 MINDY4B MRLN MS4A15 MUC13 MUC20 MYL10 MYL7 NHLRC1 NKPD1 NLRP5 NPFF NR5A1 NXPE1 OR14K1 OR2T8 OR52N1 OR6S1 OR9A2 PAX3 PAX8 PCDHA8 PCDHB10 PDF PDILT
PEAK3 PKD1L1 PKDREJ PLAAT4 PON1 POTEI POU2AF1 POU4F1 PPP1R27 PRR4 PSCA PSG8 PTGER2 PTH PXT1 RAX RP1 SC5D SELP SLC20A2 SLC36A3 SLC45A1 SLCO1C1 SMKR1 SNX31
SOSTDC1 SOWAHB SPDEF SPI1 SQLE STAC3 TAC1 TCN1 TEX29 TGFB3 THRSP TM4SF19 TMEM119 TNFRSF25 TREH TRIM55 TRPV4 TTBK1 TUBA3D UFSP1 VCAM1 VEGFB WDR70 WNT16 ZIM2
ZNF182 ZNF804A
